Organism: Homo sapiens
Source: Harmonizome dataset PerturbAtlas Signatures of Differentially Expressed Genes for Gene Perturbations
Set type: gene perturbation
Association: gene-gene perturbation associations by differential expression of gene A following perturbation of gene B
Measurement: gene expression by RNA-seq

Increased expression (100):
CCDC85B, HOOK2, GJD3, SLC46A1, EPHA1, H4C9, IAH1, KRT17, FAS, TMEM184A, ARHGAP5, TMEM79, CXCR5, LDLRAD2, RPL10, PCED1B, TMEM120B, WDR33, TMEM258, MMP24OS, BABAM2, BCCIP, EMG1, RHOBTB2, SLC5A10,
CIDEB, GRIP2, AGAP2, ATP6V1C2, STAT1, TUBA1C, KMO, NPBWR1, TAF10, SDR39U1, BCAN, SPATA6L, UBXN11, NME7, RBBP4, CRTAC1, MLPH, UROD, YIF1B, ABCD1, SLC7A6OS, SLC9A5, ZNF517, NQO2, NCAPD3,
FKBP15, NUDT6, B3GNT4, BUD23, DENND1C, MRPL43, KLC4, FANCI, SAV1, PTP4A1, EML2, RTRAF, ANKRD37, FBXO44, PLTP, SLC12A9, CACNA1A, RBIS, KRT8, MTCL1, ENO3, FAM227B, GARIN5A, B3GALNT2, CDC14B,
LOC128125822, CCDC18, SPATA21, C12orf43, ARG2, FBXL6, ANKMY1, ARHGEF39, ACOT2, TP53I13, JUND, FAM228B, CNTD1, POLR2L, TSC2, STRADB, RBM7, AGBL5, SLC19A1, LYPD1, PXDC1, SRRM5, CLVS1, TMEM198, SLC52A2

Decreased expression (100):
- DSE (dermatan sulfate epimerase)
- HSP90AA1 (heat shock protein 90 alpha family class A member 1)
- EXOSC9 (exosome component 9)
- TRIM59 (tripartite motif containing 59)
- HAS3 (hyaluronan synthase 3)
- ITFG2 (integrin alpha FG-GAP repeat containing 2)
- ACOT13 (acyl-CoA thioesterase 13)
- UTP23 (UTP23 small subunit processome component)
- LRTOMT (leucine rich transmembrane and O-methyltransferase domain containing)
- GPR39 (G protein-coupled receptor 39)
- CMTM7 (CKLF like MARVEL transmembrane domain containing 7)
- SLC18A2 (solute carrier family 18 member A2)
- ADCY3 (adenylate cyclase 3)
- SULF2 (sulfatase 2)
- LCORL (ligand dependent nuclear receptor corepressor like)
- KLC1 (kinesin light chain 1)
- B9D1 (B9 domain containing 1)
- ZNHIT3 (zinc finger HIT-type containing 3)
- PMEL (premelanosome protein)
- SAMD11 (sterile alpha motif domain containing 11)
- PHKG1 (phosphorylase kinase catalytic subunit gamma 1)
- AKR1C1 (aldo-keto reductase family 1 member C1)
- SERP1 (stress associated endoplasmic reticulum protein 1)
- DNAH11 (dynein axonemal heavy chain 11)
- CIMIP2A (ciliary microtubule inner protein 2A)
- ITGB1 (integrin subunit beta 1)
- INTS8 (integrator complex subunit 8)
- CCDC107 (coiled-coil domain containing 107)
- GLRX2 (glutaredoxin 2)
- RFC5 (replication factor C subunit 5)
- IFT80 (intraflagellar transport 80)
- NT5DC4 (5'-nucleotidase domain containing 4)
- HNRNPA2B1 (heterogeneous nuclear ribonucleoprotein A2/B1)
- LOC122455342 (testis-specific serine/proline-rich protein)
- ZNF276 (zinc finger protein 276)
- FANCD2OS (FANCD2 opposite strand)
- LRRC59 (leucine rich repeat containing 59)
- ITGB1BP1 (integrin subunit beta 1 binding protein 1)
- LCTL (lactase like)
- SLC51A (solute carrier family 51 member A)
- PLLP (plasmolipin)
- MLX (MAX dimerization protein MLX)
- INTS11 (integrator complex subunit 11)
- KIF7 (kinesin family member 7)
- FAM149B1 (family with sequence similarity 149 member B1)
- C9orf43 (chromosome 9 open reading frame 43)
- MATCAP2 (microtubule associated tyrosine carboxypeptidase 2)
- KIF1B (kinesin family member 1B)
- PAQR4 (progestin and adipoQ receptor family member 4)
- SAMD14 (sterile alpha motif domain containing 14)
- MCF2L2 (MCF.2 cell line derived transforming sequence-like 2)
- FEN1 (flap structure-specific endonuclease 1)
- ZRANB1 (zinc finger RANBP2-type containing 1)
- ITGAE (integrin subunit alpha E)
- CD74 (CD74 molecule)
- SLC3A1 (solute carrier family 3 member 1)
- POLG (DNA polymerase gamma, catalytic subunit)
- SERBP1 (SERPINE1 mRNA binding protein 1)
- MMS19 (MMS19 cytosolic iron-sulfur assembly component)
- ZC3H14 (zinc finger CCCH-type containing 14)
- TEFM (transcription elongation factor, mitochondrial)
- CPSF4L (cleavage and polyadenylation specific factor 4 like)
- MYO19 (myosin XIX)
- HSPA8 (heat shock protein family A (Hsp70) member 8)
- AKR1C3 (aldo-keto reductase family 1 member C3)
- GNB3 (G protein subunit beta 3)
- KPNA2 (karyopherin subunit alpha 2)
- MRNIP (MRN complex interacting protein)
- NECAB1 (N-terminal EF-hand calcium binding protein 1)
- NOSTRIN (nitric oxide synthase trafficking)
- ENOSF1 (enolase superfamily member 1)
- DND1 (DND microRNA-mediated repression inhibitor 1)
- SLA2 (Src like adaptor 2)
- CLCC1 (chloride channel CLIC like 1)
- DIS3L (DIS3 like exosome 3'-5' exoribonuclease)
- RPS29 (ribosomal protein S29)
- NPM3 (nucleophosmin/nucleoplasmin 3)
- ANXA1 (annexin A1)
- NT5C2 (5'-nucleotidase, cytosolic II)
- PLEKHG6 (pleckstrin homology and RhoGEF domain containing G6)
- KPNB1 (karyopherin subunit beta 1)
- DNAJA1 (DnaJ heat shock protein family (Hsp40) member A1)
- RRM2 (ribonucleotide reductase regulatory subunit M2)
- HSPA4 (heat shock protein family A (Hsp70) member 4)
- GYG1 (glycogenin 1)
- LRRFIP1 (LRR binding FLII interacting protein 1)
- DMAC2L (distal membrane arm assembly component 2 like)
- TMBIM6 (transmembrane BAX inhibitor motif containing 6)
- SUPT16H (SPT16 homolog, facilitates chromatin remodeling subunit)
- PABIR3 (PABIR family member 3)
- NUCLEOLIN (nucleolin multifunctional protein)
- RPL4 (ribosomal protein L4)
- RIC3 (RIC3 acetylcholine receptor chaperone)
- KIF20A (kinesin family member 20A)
- DOC2A (double C2 domain alpha)
- SLC35B4 (solute carrier family 35 member B4)
- EML5 (EMAP like 5)
- DDIT3 (DNA damage inducible transcript 3)
- TMPO (thymopoietin)
- MFSD6 (major facilitator superfamily domain containing 6)

Set: Perturb_468_KD_ADAR2_SRP253895
KD perturbation targeting ADAR2 in A549 cell line (Study accession: SRP253895) (PerturbAtlas)
